Organism: Homo sapiens
Source: Harmonizome dataset CMAP Signatures of Differentially Expressed Genes for Small Molecules
Set type: small molecule perturbation
Association: gene-small molecule associations by differential expression of gene following small molecule perturbation
Measurement: gene expression by microarray

Increased expression (98):
ADM, APBA2, APBB2, APLP2, ARHGAP1, ARSB, ARVCF, ASPH, ATP6V0A4, BCL11B, BICD1, BIRC7, C3, CASP1, CCDC68, CD82, COL6A1, CRIP1, CRY2, CTNS, DBT, DIMT1, DIXDC1, ELSPBP1, EPM2A,
ERN2, EXTL3, FBXL6, FBXO9, FCMR, FGL1, GK, GK3, GNL3L, HIVEP2, HLA-C, HR, IDI2-AS1, INPP1, ITFG2, ITPK1, KCNG1, KLHL25, KLHL35, KRT17, LDLRAD4, LMNA, LOC399491, LOC647070, LRCH4,
LRP2, LRRC61, LTBP4, MAP2K5, MAP9, MAPRE3, MGC12488, MIA3, MICAL1, MOSPD3, MVB12B, MXD3, MYL4, NEUROD1, NFATC1, NR2C1, OPA3, PARVA, PIM2, PPP2R3A, PRKACA, RAB3A, RALGAPA1, RALGPS1, REPS1,
RHOQ, RNF24, RPS4Y1, SCN5A, SLC1A7, SMARCD1, SMR3A, SNHG14, SPART, SPON2, SSBP1, SUGP1, SVEP1, TLE1, TM4SF1, TMEM144, USP7, VCPIP1, WDR55, WSCD1, ZNF10, ZNF34, ZNF428

Decreased expression (99):
RRAGB, PRRG2, SCAMP5, FERRY3, TUT7, TSPAN1, FER, RETSAT, GINS4, PODXL2, PRR7, MMP9, CORO1A, WDR76, MYO1F, GFOD1, WDR91, IGFBP6, NDRG1, ERCC5, METTL25B, GCHFR, EXOSC9, CLK1, CNP,
SLC75A1, ZNF350, SLC25A22, B4GALT2, ABHD14A, OLFML3, ZNF721, MAFB, ZNF430, MTRF1, IFT81, TRABD, SLC38A12, MCUB, GDAP1, SLC35A5, ABCC6, KLHL26, WDCP, CALCOCO1, EFHD2, NABP2, BFSP1, HIRA, PIBF1,
PTDSS2, PYCR3, IMPDH1, ZNF862, FGGY, ATXN2, TUBA3C, LRP3, RECQL4, SPATA2L, VWA1, CASZ1, STAG3L4, ENO2, CIDEC, CASP3, ZNF652, LRCH3, PSTPIP2, TMSB15A, PIP4K2B, STARD5, KDM5C, MYO1D, ABLIM3,
TM6SF1, ANKFY1, TIMM17B, CDR2L, TTBK2, ZNF675, SIK1, SRD5A3, SUV39H2, SHARPIN, ZBTB3, ZC3H3, KLF3, CASD1, PARD6B, MITF, MRM1, THOP1, ARRB1, MUL1, KIZ, CISH, LYPLA2P1, ERCC4

Gene list: spiramycin-3419
